Organism: Homo sapiens
Source: Enrichr library LINCS L1000 Chem Pert Consensus Sigs
Set type: genes differentially expressed after treatment with a drug or compound
Resource: https://maayanlab.cloud/sigcom-lincs/#/Download

Up-regulated or higher (248):
CRISP3, PLVAP, ODC1, SLC35F2, FGFR2, FBXO11, CD83, CHN1, SNAI2, GALNT14, FEN1, CHGB, KRT18, NOP10, GSK3B, GNA13, NEUROD1, MS4A1, GSPT1, RIPK4, ACOT7, HNRNPH3, FBLN1, ZNF331, POP7,
PDIA3, DHCR7, SNRPB, EXOSC4, HSPA4, HNRNPAB, CCNA2, IFRD2, SMAD1, PTGS2, UAP1, FCER1A, CORO1C, TFRC, PRMT5, KPNA4, NMD3, MRPS2, CCND2, UCK2, AQR, CHORDC1, GALNT3, TUBB, FADS2,
ABCF1, MYH10, GREM1, SF3B3, SYNCRIP, CD44, ENSA, PAX5, CPE, HACD3, YME1L1, CERK, PPRC1, G3BP1, CDH1, ATP13A3, WAPL, NOP16, RAB5C, SRSF7, ANKHD1, ARNT2, DHCR24, FASN, SLC39A14,
PRDX2, GTF3C4, SDC2, NOTCH2, PDSS1, POU2AF1, COL4A6, MEIS2, GCLC, CALD1, MITF, RPS6KA1, RCHY1, INTS6, CXCL9, HIRA, NXN, RRS1, TATDN2, EIF3B, EIF5A, DKC1, CCNE2, CILP, ESPL1,
GPNMB, SLC20A1, TSC22D2, CSTA, FABP4, CDC20, AUNIP, PARP2, COL15A1, TPH1, ELL2, NAA15, RRM2, FOXF1, SCARB2, PPP2R1B, FAP, MAPKAPK5, NUP153, SRSF10, ETF1, JMJD6, G3BP2, MSH6, TIMP3,
CA2, PIP, NOL11, RAD23B, LRRC59, GPATCH8, PTP4A1, PPID, DONSON, PSMD12, NUAK1, DCBLD2, SHC1, RRP1B, HMGCR, PEA15, GTPBP4, NR3C1, FHL1, DNAJA1, SLC37A4, CSE1L, NUP155, UMPS, CD40,
NR4A3, TMEM97, DUSP7, ISG20L2, GRPEL1, IDI1, PLA2G7, MRPL42, CCDC86, TMEM158, COL4A5, HNRNPC, PER1, SFRP1, ZBTB10, EPPK1, AMMECR1, SOAT1, INSM1, CDC25A, PPAT, CAMSAP2, INAVA, TOP1, SLC19A1,
PBX3, MAP7, CCL19, CXCL13, IDE, EIF4G1, SRSF3, CHERP, CTPS1, RPL10, SQLE, SLC16A1, SUPT16H, GTF2I, DHRS11, ETS2, PRPS1, MAK16, CDC6, CCNE1, SCYL2, ORC1, EREG, IVNS1ABP, ACKR1,
NOLC1, TNS3, POLE3, NR4A2, REL, CDR2L, ELOA, HACD2, SRSF1, CDKN2AIP, SLC5A6, SLC43A3, KHNYN, REG1A, GEM, TUBGCP4, EIF4A3, TENT4A, FKBP5, SIK1, MRTO4, MAGOH, AFG2B, ACTN1, NUP85,
MSMB, DPT, TSR1, USP7, RYBP, CREB1, ENPP2, MCM10, PITPNC1, MSMO1, PWP2, AEBP1, CDC27, LRRC15, BTG3, BEX1, POLA2, CXADR, ANKRD17, CSNK2A1, NXT1, PAICS, KPNA2

Down-regulated or lower (246):
ABCA8, ABLIM1, ADGRG2, AGA, AK1, ANXA4, ASS1, ATP1A2, BAALC, BCL3, BGN, BIN1, BNIP3L, BST2, CAMLG, CAPN3, CCN2, CD163, CDK19, CDKN1B, CDO1, CEACAM5, CELF2, CETN3, CFI,
CHI3L1, CHL1, CHPT1, CIRBP, CLDN10, CLDN5, COBL, COL9A3, COMT, COXFA4L2, CP, CPT1A, CRIP2, CRYAB, CST3, CX3CR1, CXCL14, CXCL8, CYB5R1, CYBA, DDX60, DLK1, DMD, DNAJB2, DOK5,
DSG3, DUSP22, ENPP1, F13A1, FABP7, FAR2, FCGR3B, FKBP11, FOXO4, GABARAPL1, GAP43, GBP2, GCA, GCC2, GLCE, GLRX, GMPR, GOLGA8H, GPM6B, GPX2, GRN, GSTK1, GULP1, HBB, HERC5,
HERC6, HMOX1, HOPX, HSPA1A, HTATIP2, ICAM2, IFI27, IFI35, IFI44, IFI44L, IFI6, IFIH1, IFIT1, IFIT2, IFIT3, IFITM1, IFITM2, IFITM3, IFT88, IGFBP1, IGFBP4, IL17RB, IL32, IMPA2, IRF7,
IRF9, ISG15, ISG20, KDM5D, KRCC1, KRT14, KRT15, KRT23, KRT6A, LACTB2, LCN2, LDB2, LGALS3, LGALS9, LGR5, LMO2, LRRN3, LY6D, LY6E, LY86, LZTFL1, MAGED1, MAGED2, MAST4, MBNL2,
MDK, MKNK1, MSLN, MSRB1, MT1M, MTUS1, MVP, MX1, MYBPC1, MYL6B, MYO5C, MYO6, NDP, NDRG1, NME5, NMI, NMRK1, NPTX2, NQO1, NRCAM, NRN1, NUPR1, OAS1, OAS2, OAS3,
OASL, OPHN1, OPN3, OPTN, OXR1, P2RX4, PAPSS2, PARP12, PCMTD2, PEG3, PGLS, PHF11, PHYH, PI3, PLCE1, PLEKHB1, PLSCR1, PLSCR4, PMP2, PNMA2, PPDPF, PRAF2, PROM1, PRUNE2, PTN,
PTX3, RBM34, RBP1, RELN, RGS10, RHOB, RNASE1, RNASET2, RPS4Y1, RSAD2, S100A7, S100P, SAMD9, SATB2, SCGB2A1, SCRG1, SEL1L3, SERPINA1, SERPINA3, SERPINB1, SERPINB4, SERPINB6, SH3YL1, SLC15A2, SLC1A1,
SLC4A4, SLC75A1, SLC7A11, SLPI, SORBS2, SP110, SPRR2B, SQSTM1, SRPX2, STAT1, STEAP1, SYBU, SYNM, TARBP1, TBC1D31, TDRD7, TF, TFPI, TM4SF1, TMEM140, TMT1A, TNFSF10, TNNC1, TP53I3, TRAPPC6A,
TRIB2, TRIM22, TRIM5, TSNAX, TSPAN8, TSPO, TUBA1A, TUBB2B, TXNDC9, UBE2L6, UCHL1, VAMP1, VPS28, WASHC3, WASHC4, WDTC1, WFDC2, WIPI1, XAF1, YPEL5, ZIC1

Gene set: Ruxolitinib
